Postprandial Fgf19 Signaling-Induced Src GSE113707 1
Mus musculus, Enrichr library RNAseq Automatic GEO Signatures Mouse

Study: GSE113707
Set type: genes differentially expressed between conditions of a GEO RNA-seq study

Up-regulated or higher (250):
2510039O18Rik 4930562C15Rik 5031439G07Rik Acaa1b Acot1 Acot2 Acot3 Adcy6 AIM1 Akip1 Alas1 Angptl4 Apoa5 Por Arl4a Arl4d Arrdc4 Arsa Asl Aspg Atg2a Atg3 Atg7 Atoh8 Atp9a
Baiap2l1 Bcl6 Bfar Birc5 Brap Btg1 Calcoco1 Caln1 Camta2 Cbx2 Cbx7 Ccnd3 Ccng2 Cdip1 Cdk18 Chchd2l2 Chkb Chrnb2 Cimap1b Cmtm4 Cnst Coro7 Cpt1b Cpt2 Crat
Crcp Crybg2 Ctcfl Ctdsp2 Ctf1 Cth Ctse Cul7 Cul9 Cyp27a1 Cyp46a1 Cyp4f15 Cyp7a1 Cyp7b1 Cyp8b1 Cyth1 Ddhd2 Dedd2 Dipk1a Dot1l Ell3 Elmod3 Elovl3 Enc1 Entpd2
Erbb3 Espn Etnk2 Fam13a Fam53b Fbxo21 Fbxo31 Flvcr2 Fosl2 Frat1 G6pc1 Gal3st1 Gas1 Rgs16 Glt1d1 Gm12217 Gm14654 GM20388 Gnpda1 Got1 Gpat3 Gpat4 Gpcpd1 Gpt2 Grik5
Gtpbp4-ps1 Gys2 Gzf1 Haus4 Hic2 Hps1 Hsd17b11 Hyal2 Impa2 Insig2 Irs2 Klf1 Klf10 Klf15 Klhdc3 Klhl21 Krt23 Lgals4 Lhpp Lipe Lipg Lpcat3 Lrrc28 Ltc4s Megf8
Mfsd2a Mknk2 Mllt6 Mogat1 mt-Nd3 Mt2 Mtarc1 Mycl Nek2 Nfil3 Nlrp12 Nmrk1 Nr1d1 Tec Nup62 Ophn1 Oplah Pck1 Pcsk4 Pdk1 Peds1 Phf21b Phospho1 Pitpnm1 Plin2
Plin4 Plin5 Pmm1 Pnpla2 Ppm1k Ppp1cc Ppp1r3g Ppp2r2d Prr3 Rab30 Rad51d Rasl10b Rbm12b1 Rbms1 Reep4 Retsat Rgl2 Rhbdd2 Rnd1 Robo3 Rrm2 Rtf2 Rufy4 Safb Sds
Sbk1 Scamp5 Scarb2 Serinc2 Sesn2 Sez6 Sgsm2 Shroom1 Shroom2 Slc10a1 Slc13a5 Slc15a4 Slc16a5 Slc19a1 Slc22a5 Slc25a10 Slc25a15 Slc25a20 Slc25a22 Slc25a25 Slc25a34 Slc25a42 Slc25a47 Slc25a51 Slc27a1
Slc35f2 Slc38a6 Slc41a3 Slc45a3 Slc5a6 Slc6a16 Slc6a21 Slc7a2 Smim13 Sorbs3 Sox12 Sppl2b St3gal5 Sun2 Tbc1d16 Tbc1d30 Tbc1d8 Tcn2 Tfeb Tgds Tgoln1 Tkfc Tmed5 Tmem120a Tmem181a
Tmem201 Tmppe Tmtc2 Tom1l2 Tox Tram2 Trim25 Trpm4 Txnip Tymp Ucp2 Ulk1 Upp2 Usp6nl Vps37b Wbp1l Wdr31 Wdr90 Xntrpc Ypel3 Zfp113 Zfp395 Zfp423 Zfp574 Zfp949

Down-regulated or lower (250):
3000002C10Rik, A630076J17Rik, Abcb10, Abcb11, Abcg1, Abcg5, Abcg8, Actg1, Adgrf1, Adh4, Adh7, Ahsa1, Ahsa2, AI661453, Akap9, Alg12, Angptl8, Anks4b, Apcs, Arl5a, Asap3, Asph, Atf6, Atp8b1, Avpr1a,
Blnk, Btnl9, C8b, Cacybp, Calr, Camkk2, Cars1, Ccdc57, Cct3, Cdkal1, Ces4a, Chac1, Chordc1, Cldn1, Cldn2, Clec2h, Comt, Creld2, Cwf19l1, Cyp26a1, Cyp2c40, Cyp2c67, Cyp2c70, Cyp4f14, Cyp51,
Cys1, Dapk2, Ddost, Ddx17, Dhcr7, Dis3l, Dnajb11, Dpy19l3, Dsg1c, Dtx4, Dynll1, Egr1, Eme2, Erdr1x, Erlin1, Ero1b, Erp44, Esr1, F11, Fabp5, Fahd1, Fam47e, Fam98a, Fdft1, Fdps,
Filip1l, Fkbp4, Foxq1, Fras1, Frrs1, Fubp1, Gadd45a, Gdf15, Gimd1, Gins2, Gjb2, Gm2602, Gm28043, Gm42857, Gm4956, Gm5641, Gm5697, Gm8893, Gpc4, Gsap, Gypc, H2bc21, H3c15, Hao1, Hdhd3,
Hes6, Hikeshi, Hmgcr, Hnrnpc, Homer2, Hsd17b2, Hsd3b2, Hsd3b3, Hsd3b5, Hsp90aa1, Hsp90ab1, Hsp90b1, Hspa5, Hspb1, Hsph1, Hyou1, Iars1, Idi1, Ihh, Inhbc, Insig1, Itga1, Itga9, Jpt2, Kctd7,
Kdm1a, Keg1, Kmt5a, Lbhd1, Lifr, Lrat, Lrrc3, Lss, Ltv1, Maff, Magt1, Manf, Gck, Mapre2, Marveld2, Mblac2, Med19, Meis1, Meis2, Mgme1, Mlec, Mmp16, Mmp19, Morf4l2, Mrps22,
Msmo1, Mvd, Mvk, Mycn, Nans, Ncbp2, Nedd9, Nek6, Nfe2, Nherf1, Nit2, Nop14, Nostrin, Nr0b2, Nrep, Nudt7, Opa3, Osgin1, Pcsk9, Pde9a, Pdia3, Pdia4, Pdia6, Pdilt, Pgcka1,
Pid1, Ppid, Ppp1r3b, Ppp1r3c, Prdm10, Prok1, Psmc2, Pter, Ptpn3, Raf1, Rbm45, Rdh11, Rgs3, Ripor2, Rpp30, S100a8, Samd4, Scarb1, Scfd1, Sdf2l1, Sec23b, Sec61a1, Secisbp2, Selenbp2, Serpina10,
Serpina4-ps1, Serpina9, Sgsm1, Sh3bp2, Shc1, Shfl, Slc10a2, Slc17a3, Slc22a28, Slc22a30, Slc26a1, Slc35b1, Snrpa, Sort1, Sqle, Stard4, Steap4, Stip1, Svil, Syvn1, Tars1, Tcaim, Tfrc, Tsku, Tuba1c,
Tuba4a, Tubb2a, Tubb4b, Tubb5, Tubd1, Tuft1, Uba5, Ubxn4, Ufl1, Ugt2b38, Umps, Urad, Utp14a, Uxs1, Xbp1, Xkr9, Yars1, Ypel4, Zbtb37, Zc3h15, Zfand4, Zfp143, Zfp324, Zfp937, Zfp941
